Gene list: Lineage Fibroblasts Defined Factors GSE61486 1
Species: Mus musculus
Database: Enrichr library RNAseq Automatic GEO Signatures Mouse
Study: GSE61486
Set type: genes differentially expressed between conditions of a GEO RNA-seq study

Up-regulated or higher (250):
Abca3, Abcd2, Acat3, Adam12, Adamts7, Adamts9, Adhfe1, Agtr1a, Aldh1l1, Amer1, Apoo-ps, Arid3a, Arrdc3, Aspg, Atosa, Azgp1, Bcl2l11, Bcl9l, Bcor, Birc3, Bmpr2, Btg1, Btg2, C1qtnf7, C1rb,
C1s2, C3, C4b, Ccbe1, Ccl2, Ccl7, Ccrl2, Cd14, Cd55, Cemip2, Ces1d, Ces1g, Ces2g, Cfb, Chl1, Chst11, Cish, Clmp, Clstn3, Col5a3, Col6a1, Cp, Crct1, Csf3, Csrnp1,
Ctla2a, Cxcl1, Cxcl15, Cxcl2, Cxcl5, Cyp7b1, Cyria, Dact1, Dapk1, Dcn, Ddit4, Ddx4, Dlx2, Dock10, Dpp4, Dtx4, Dusp6, Ecscr, Eda2r, Efemp1, Egfr, Egr1, Egr2, Egr3, Lbp,
Ell, Emb, Enah, Fabp4, Fabp7, Fads6, Fbn2, Fign, Flvcr2, Fndc1, Fosb, Fosl2, Foxq1, Gabra3, Garre1, Gas1, Gata6, Gch1, Gdnf, Gdpd2, Gm10052, Gm12346, Gm14760, Gm15280, Gm17131,
Gm17132, Gm20422, Gm20547, GM21897, Gm2897, Gm42927, Gm45038, Gm4735, Gpm6b, Gpnmb, Gpr84, Gsap, Gse1, H2-M2, Has2, Hes1, Hivep3, Hp, Hsd17b7, Hspa1a, Htr1b, Icam1, Idi1-ps1, Igf2, Igfbp5,
Iglon5, Il13ra1, Il6ra, Ildr2, Irs2, Kif21a, Kitl, Klf10, Klf2, Lgi2, Lif, Lpl, Lratd1, Lrig1, Lrtm2, Lysmd3, Maml3, Map3k8, Map4k4, Mcc, Mctp2, Mgst1, Mmp10, Mmp13, Mpeg1,
Mroh2a, Mtss1, Nat8f5, Ncam2, Neurl3, Nfkb1, Nfkbia, Nfkbiz, Nhsl1, Nod1, Notch1, Npy1r, Nr4a1, Nsg1, Olr1, Orai2, Osbpl10, Pcdh7, Pcdhgc5, Pcnx2, Pcyt2, Pde4b, Pdgfra, Pdpn, Peli3,
Per1, Pid1, Plce1, Plscr1, Plscr2, Podxl, Pom121, Ppl, Prickle2, Prrg3, Ptges, Rai14, Rhbdf2, Rhou, Rassf4, Ripk3, Rnf144a, Rnf150, Rps27a-ps2, Rtn4rl2, Saa3, Scarb1, Sema3c, Sema6a, Sema6d,
Serinc5, Serpina3c, Serpina3h, Serpina3i, Serpina3n, Sfrp2, Sgk1, Sh3pxd2b, Sik1, Sipa1l2, Slc11a2, Slc16a1, Slc16a2, Slc36a2, Slc39a14, Slc43a2, Slc8a1, Slco4a1, Snhg11, Socs3, Sod2, Sorl1, Spsb1, Stat3, Stc1,
Steap4, Ston1, Susd6, Sv2a, Tbc1d2b, Tbx3, Tent5c, Tgfa, Tgfbr3, Tgm1, Tle3, Tlr2, Tnfaip3, Tnfaip6, Tox, Trib1, Ush1g, Usp54, Vasn, Vat1l, Vegfc, Vgll4, Vnn1, Vnn3, Zc3h12a

Down-regulated or lower (250):
1700020L24Rik, 2200002D01Rik, 2810025M15Rik, 3110040N11Rik, 9930111J21Rik1, Aarsd1, Ablim3, Acta2, Adamts5, Agpat4, Aimp1, Aldh1a2, Alkbh6, Amz2, Angptl2, Ankrd1, Ano1, Antkmt, Anxa11, Apol9a, Arl6ip1, Arpc5l, Arpin, Bag1, Bckdk,
Bcl7c, Bpgm, Ca8, Cars1, Ccn2, Ccn5, Ccnd1, Cdsn, Chid1, Chn1, Chn2, Clec2d, Clpb, Clpp, Col12a1, Col15a1, Coro6, Cox17, Crlf1, Csrp2, Cst6, Cyb561, Dbp, Ddit3, Dhrs11,
Dkk2, Dpysl3, Eid2, Eif2s3y, Eif3f, Emp2, Enho, Erfe, Evi2a, Fam131a, Fam234b, Fbln2, Fdx2, Fgfr2, Fhl2, Galnt16, Gask1b, Gdf6, Gfer, Gm11627, Gm13394, Gm2606, Gm29216, Gm7887, Gm8226,
Gpx1, Grcc10, Grk3, Gsto1, Gvin2, Hax1, Hmgn2-ps, Hsd17b8, Hspb1, Hspb6, Ifi27, Ifi35, Ifit3, Igfbp3, Igfbp4, Irf7, Isg15, Itga4, Itga7, Itgb5, Itgbl1, Kcnd3, Krtcap2, Lars2, Lgals3,
Lmod1, Lonp1, Lrrc32, Lrrc75a, Lsp1, Ltbp1, LTO1, Ly6a, Fez1, Map6, Marchf9, Masp1, Mdp1, Mea1, Mecom, Metrn, Mettl22, Mfap5, Mmp11, Mmp23, Mpnd, Mrpl12, Mrpl23, Mrpl24, Mrpl30,
Mrpl52, Mrpl57, Mrps16, Mrps35, mt-Co2, Mtg1, Mtrnr2l7, Mustn1, Myct1, Myl6, Myl6b, Naalad2, Nacad, Nat9, Ndufb4c, Nenf, Nexn, Nfkbil1, Nfu1, Nkain4, Nme2, Nphs1, Npm3, Npnt, Nsmce4a,
Ntan1, Ntn4, Nucb2, Nudt18, Nupr1, Olfml2b, Orai3, Osbpl3, Otud1, P3h2, P3h4, Pam16, Parvb, Pdlim1, Pdlim3, Pgls, Pih1d1, Pkig, Pkn3, Pla2g12a, Plaat3, Plac9, Plcl2, Plppr4, Pltp,
Pold2, Postn, Ppm1e, Prss23, Ramp1, Rangrf, Rasa4, Rbms2, Rflnb, Rpl10a-ps1, Rpl13a, Rpl14, Rpl27a, Rpl28-ps1, Rpl36, Rpl6l, Rplp2, Rpp38, Rps11, Rps12-ps3, Rps13, Rps15a, Rps17, Rps20, Rps27,
Rps29, Rps5, Rtraf, Rusc1, Sec61g, Selenoh, Selenom, Selenow, Sema4f, Serpinb9b, Serpini1, Setd6, Sp5, Sgf29, Sh3tc2, Shmt2, Socs2, Spart, Spata24, Srrm4, Supt3, Syn3, Taf15, Tbcb, Tes,
Tgfb1i1, Tgfb2, Thbd, Thyn1, Tmem129, Tmsb4x, Tnfrsf11b, Tnnt2, Tomm7, Tpm2, Trim45, Trim46, Tspan5, Ttc23, Txndc17, Ube2c, Uqcc2, Uqcrq, Vim, Vkorc1, Vti1b, Wars1, Wfs1, Zfas1, Znhit6
